Organism: Homo sapiens
Source: Harmonizome dataset Tahoe Therapeutics Tahoe 100M Perturbation Atlas
Set type: drug perturbation
Association: gene-drug perturbation associations by differential expression of gene following drug perturbation
Measurement: gene expression by RNA-seq

Increased expression (100):
PTMA, ITGA2, P4HA1, B2M, UGCG, TGM2, ELF3, RPS3, P4HB, NDRG1, TMF1, FMNL2, SETD5, RPS12, KTN1, RPS6, POTEF, GPRC5A, DSG2, BRD4, MACF1, G0S2, DDIT4, BBX, GOLGA4,
MYO6, TAF15, HLA-A, FNIP1, TXNIP, LAMB3, ZFP36L1, FOSL1, NCKAP1, MAML2, C3, KMT2E, ARRDC3, PUM2, FGD4, ELF2, CTTN, MUC16, PHC3, FAM13A, UBA6, ASAP2, UBR2, RPS8, ESYT2,
PDE8A, PTBP3, DSCAM, NPEPPS, BACE2, YAP1, PDIA6, CCNY, RACK1, KMT2C, H1-4, SLC2A1, RPS29, RPS2, ARID4B, NPM1, TPM3, BNIP3L, BNIP3, LUC7L3, CCNL1, HDGF, TEAD1, RPL21, NUCKS1,
CD44, ACTG1, AXL, RDX, ANKRD12, DSTN, CREBRF, GBE1, CD47, ARHGEF28, H2AC6, RBFOX2, MXI1, RICTOR, RPL3, RPL18, RPL36, CMTM6, SNAPC3, SRI, OXR1, SEPTIN9, PLEKHA2, PNN, MAPK1IP1L

Decreased expression (100):
- GAPDH (glyceraldehyde-3-phosphate dehydrogenase)
- LOC112694756 (uncharaterized LOC112694756)
- LDHA (lactate dehydrogenase A)
- HSPA5 (heat shock protein family A (Hsp70) member 5)
- TPT1 (tumor protein, translationally-controlled 1)
- EPS8 (EGFR pathway substrate 8, signaling adaptor)
- TMSB4X (thymosin beta 4 X-linked)
- RPL35A (ribosomal protein L35a)
- EGR1 (early growth response 1)
- RBM39 (RNA binding motif protein 39)
- TMSB10 (thymosin beta 10)
- MUC4 (mucin 4, cell surface associated)
- KRT19 (keratin 19)
- HMGA1 (high mobility group AT-hook 1)
- CANX (calnexin)
- LAMA4 (laminin subunit alpha 4)
- TJP1 (tight junction protein 1)
- EZR (ezrin)
- DDX5 (DEAD-box helicase 5)
- SPAG9 (sperm associated antigen 9)
- EFNA5 (ephrin A5)
- NCOA7 (nuclear receptor coactivator 7)
- AHNAK (AHNAK nucleoprotein)
- OSMR (oncostatin M receptor)
- RUNX1 (RUNX family transcription factor 1)
- PLSCR1 (phospholipid scramblase 1)
- MAL2 (mal, T cell differentiation protein 2)
- DCBLD2 (discoidin, CUB and LCCL domain containing 2)
- F3 (coagulation factor III, tissue factor)
- YWHAZ (tyrosine 3-monooxygenase/tryptophan 5-monooxygenase activation protein zeta)
- LMO7 (LIM domain 7)
- ARIH1 (ariadne RBR E3 ubiquitin protein ligase 1)
- CD55 (CD55 molecule (Cromer blood group))
- SMURF2 (SMAD specific E3 ubiquitin protein ligase 2)
- RPS24 (ribosomal protein S24)
- LOC102724023 (glutamine amidotransferase class 1 domain containing 3B)
- SMC4 (structural maintenance of chromosomes 4)
- TXNRD1 (thioredoxin reductase 1)
- EIF4A2 (eukaryotic translation initiation factor 4A2)
- HLA-C (major histocompatibility complex, class I, C)
- RPL23 (ribosomal protein L23)
- ZSWIM6 (zinc finger SWIM-type containing 6)
- ARF1 (ARF GTPase 1)
- PARP14 (poly(ADP-ribose) polymerase family member 14)
- NCEH1 (neutral cholesterol ester hydrolase 1)
- SDC4 (syndecan 4)
- MORF4L2 (mortality factor 4 like 2)
- RAD21 (RAD21 cohesin complex component)
- ACTN4 (actinin alpha 4)
- ZFAND3 (zinc finger AN1-type containing 3)
- VCL (vinculin)
- POLR2A (RNA polymerase II subunit A)
- HMGB2 (high mobility group box 2)
- CALM2 (calmodulin 2)
- YBX1 (Y-box binding protein 1)
- RPLP1 (ribosomal protein lateral stalk subunit P1)
- TAPBP (TAP binding protein)
- EIF4G2 (eukaryotic translation initiation factor 4 gamma 2)
- NPC1 (NPC intracellular cholesterol transporter 1)
- SCD (stearoyl-CoA desaturase)
- RNF213 (ring finger protein 213)
- USP9X (ubiquitin specific peptidase 9 X-linked)
- SEMA4B (semaphorin 4B)
- HNRNPA2B1 (heterogeneous nuclear ribonucleoprotein A2/B1)
- PHLDB2 (pleckstrin homology like domain family B member 2)
- SRSF3 (serine and arginine rich splicing factor 3)
- HDLBP (high density lipoprotein binding protein)
- ECT2 (epithelial cell transforming 2)
- NFKBIZ (NFKB inhibitor zeta)
- S100A6 (S100 calcium binding protein A6)
- RNF19A (ring finger protein 19A, RBR E3 ubiquitin protein ligase)
- TNFRSF21 (TNF receptor superfamily member 21)
- DTX3L (deltex E3 ubiquitin ligase 3L)
- ABL2 (ABL proto-oncogene 2, non-receptor tyrosine kinase)
- AFF4 (ALF transcription elongation factor 4)
- ZC3HAV1 (zinc finger CCCH-type containing, antiviral 1)
- SLC25A36 (solute carrier family 25 member 36)
- WARS1 (tryptophanyl-tRNA synthetase 1)
- KDM3A (lysine demethylase 3A)
- COPB2 (coat protein complex I subunit beta 2)
- NFKBIA (NFKB inhibitor alpha)
- IER3 (immediate early response 3)
- DIAPH3 (diaphanous related formin 3)
- PPP2CA (protein phosphatase 2 catalytic subunit alpha)
- WWC1 (WW and C2 domain containing 1)
- TBL1XR1 (TBL1X/Y related 1)
- THBS1 (thrombospondin 1)
- BMAL2 (basic helix-loop-helix ARNT like 2)
- KRT7 (keratin 7)
- HIVEP2 (HIVEP zinc finger 2)
- CEP95 (centrosomal protein 95)
- RPS20 (ribosomal protein S20)
- KRT8 (keratin 8)
- RAB7A (RAB7A, member RAS oncogene family)
- RTN3 (reticulon 3)
- ARHGAP26 (Rho GTPase activating protein 26)
- TFRC (transferrin receptor)
- DST (dystonin)
- LATS2 (large tumor suppressor kinase 2)
- ANKHD1 (ankyrin repeat and KH domain containing 1)

Gene set: Fostamatinib (disodium hexahydrate)_Panc 03.27
Fostamatinib (disodium hexahydrate) perturbation in Panc 03.27 cell line (Tahoe Therapeutics)
